LJP005 MDAMB231 3H-PD-0325901-0.12
Homo sapiens, Enrichr library LINCS L1000 Chem Pert

Set type: genes differentially expressed after treatment with a drug or compound
Resource: https://clue.io/

Up-regulated or higher (16):
ADA ATF3 BEX3 COL3A1 EFEMP1 EPAS1 GLO1 H1-2 HLA-DQB1 HOPX ME1 PIR PLCB4 PRAME RARRES1 SLPI

Down-regulated or lower (33):
SCG5, STC1, OSBPL10, ATP2B1, DUSP4, DUSP6, NPY, EGR3, STX1A, PAN2, SOSTDC1, SOX9, MYC, KLF10, BIRC2, SPP1, ETV1, PHLDA1, ENC1, SNAP25, FOSL1, IER3, VCAN, PMAIP1, LGALS3BP,
ELK3, SRD5A1, APOD, NRGN, HBEGF, PHLDA2, IER5, HMGA2
